Organism: Homo sapiens
Source: Harmonizome dataset LINCS L1000 CMAP Signatures of Differentially Expressed Genes for Small Molecules
Set type: small molecule perturbation
Association: gene-small molecule associations by differential expression of gene following small molecule perturbation
Measurement: gene expression by L1000 assay

Increased expression (116):
- ACTG2 (actin gamma 2, smooth muscle)
- SLC6A8 (solute carrier family 6 member 8)
- GOLGA8B (golgin A8 family member B)
- MAGEA3 (MAGE family member A3)
- MT1G (metallothionein 1G)
- RNF128 (ring finger protein 128)
- MAOA (monoamine oxidase A)
- KRT18 (keratin 18)
- TPP1 (tripeptidyl peptidase 1)
- HLA-B (major histocompatibility complex, class I, B)
- RASSF2 (Ras association domain family member 2)
- PEG3 (paternally expressed 3)
- CPE (carboxypeptidase E)
- TNS1 (tensin 1)
- ATP6V1D (ATPase H+ transporting V1 subunit D)
- TF (transferrin)
- FNBP1 (formin binding protein 1)
- SELENOP (selenoprotein P)
- NFKBIA (NFKB inhibitor alpha)
- CAV1 (caveolin 1)
- SAT1 (spermidine/spermine N1-acetyltransferase 1)
- YPEL5 (yippee like 5)
- HLA-A (major histocompatibility complex, class I, A)
- PRUNE2 (prune homolog 2 with BCH domain)
- RELB (RELB proto-oncogene, NF-kB subunit)
- IRAG2 (inositol 1,4,5-triphosphate receptor associated 2)
- VCL (vinculin)
- SULF1 (sulfatase 1)
- RASGRP3 (RAS guanyl releasing protein 3)
- DHRS2 (dehydrogenase/reductase 2)
- PEG10 (paternally expressed 10)
- CSRP1 (cysteine and glycine rich protein 1)
- GRN (granulin precursor)
- ITSN2 (intersectin 2)
- TSC22D3 (TSC22 domain family member 3)
- RGCC (regulator of cell cycle)
- COL4A5 (collagen type IV alpha 5 chain)
- CDKN1A (cyclin dependent kinase inhibitor 1A)
- GBP1 (guanylate binding protein 1)
- S100A8 (S100 calcium binding protein A8)
- MAGEA6 (MAGE family member A6)
- TRIM2 (tripartite motif containing 2)
- ALDOC (aldolase, fructose-bisphosphate C)
- AMIGO2 (adhesion molecule with Ig like domain 2)
- LMO3 (LIM domain only 3)
- GABBR2 (gamma-aminobutyric acid type B receptor subunit 2)
- CTSL (cathepsin L)
- SHC1 (SHC adaptor protein 1)
- ABHD4 (abhydrolase domain containing 4, N-acyl phospholipase B)
- SNAI2 (snail family transcriptional repressor 2)
- CD163 (CD163 molecule)
- COL4A2 (collagen type IV alpha 2 chain)
- PBXIP1 (PBX homeobox interacting protein 1)
- CRABP1 (cellular retinoic acid binding protein 1)
- ENTPD1 (ectonucleoside triphosphate diphosphohydrolase 1)
- BLNK (B cell linker)
- FEZ1 (fasciculation and elongation protein zeta 1)
- VAMP1 (vesicle associated membrane protein 1)
- OGT (O-linked N-acetylglucosamine (GlcNAc) transferase)
- FN1 (fibronectin 1)
- PLCG2 (phospholipase C gamma 2)
- CAMK2N1 (calcium/calmodulin dependent protein kinase II inhibitor 1)
- BTG2 (BTG anti-proliferation factor 2)
- TPD52 (tumor protein D52)
- GREM1 (gremlin 1, DAN family BMP antagonist)
- GOLGA8A (golgin A8 family member A)
- SESN1 (sestrin 1)
- SGK1 (serum/glucocorticoid regulated kinase 1)
- RUBCNL (rubicon like autophagy enhancer)
- KDM3A (lysine demethylase 3A)
- HLA-DQA1 (major histocompatibility complex, class II, DQ alpha 1)
- ACTA2 (actin alpha 2, smooth muscle)
- CPA3 (carboxypeptidase A3)
- TGFA (transforming growth factor alpha)
- C1QA (complement C1q A chain)
- GSN (gelsolin)
- WDR45 (WD repeat domain 45)
- PTPRE (protein tyrosine phosphatase receptor type E)
- TNFSF4 (TNF superfamily member 4)
- PBX3 (PBX homeobox 3)
- CD9 (CD9 molecule)
- MT1X (metallothionein 1X)
- CD24 (CD24 molecule)
- COL4A1 (collagen type IV alpha 1 chain)
- DEPP1 (DEPP autophagy regulator 1)
- XIST (X inactive specific transcript)
- POU2AF1 (POU class 2 homeobox associating factor 1)
- SERPINI1 (serpin family I member 1)
- EPAS1 (endothelial PAS domain protein 1)
- DUSP1 (dual specificity phosphatase 1)
- 1060P11.3
- BEX4 (brain expressed X-linked 4)
- STC1 (stanniocalcin 1)
- JAG1 (jagged canonical Notch ligand 1)
- NEAT1 (nuclear paraspeckle assembly transcript 1)
- GNAS (GNAS complex locus)
- COL15A1 (collagen type XV alpha 1 chain)
- A2M (alpha-2-macroglobulin)
- HLA-E (major histocompatibility complex, class I, E)
- IGL (immunoglobulin lambda locus)
- CX3CL1 (C-X3-C motif chemokine ligand 1)
- GADD45A (growth arrest and DNA damage inducible alpha)
- SDC3 (syndecan 3)
- TBX3 (T-box transcription factor 3)
- SCNN1A (sodium channel epithelial 1 subunit alpha)
- MT2A (metallothionein 2A)
- COL1A1 (collagen type I alpha 1 chain)
- TMEM158 (transmembrane protein 158)
- BHLHE41 (basic helix-loop-helix family member e41)
- GAGE3
- ATP6V1C1 (ATPase H+ transporting V1 subunit C1)
- BIK (BCL2 interacting killer)
- GPNMB (glycoprotein nmb)
- MVP (major vault protein)
- SLC38A1 (solute carrier family 38 member 1)
- ZFAND5 (zinc finger AN1-type containing 5)

Decreased expression (138):
UGCG, EZH2, MELK, EIF4E, SOX4, TOP2A, IGFBP4, CDC25A, TLCD3A, CCNB2, HOXC6, ANXA7, ANK3, DBF4, BDH1, MYBL2, PARP2, ASAH1, CEP55, DNAJC9, FEN1, AKR1C1, PXMP2, MAD2L1, TPX2,
NAT1, PBK, UBE2C, NME1, PRC1, CCNA2, RHOBTB3, MCM10, CDK1, MFHAS1, TMPO, DDX3Y, CDCA3, AURKA, CDKN3, TUSC3, JPT1, EGR3, NUP98, PTGER2, CDC20, EIF4B, ODC1, H2AX, AK1,
SRSF3, KDM5D, TMED2, GRWD1, TACC3, MCM7, RPL39L, ASRGL1, CCNF, NME4, SUMO3, STMN1, LIG1, DTL, SPC25, KIF20A, LSM6, NCAPG2, STUB1, KRT10, ZWILCH, PCLAF, TRA2B, TXN, ALDH1A1,
CNOT7, TSPAN3, EIF1AY, TFF1, GJA1, RPS4Y1, EIF5A, KIF15, POLE2, GABPB1, CENPF, FOLR1, AMD1, AGR2, DLGAP5, INPP4B, DLC1, GPX3, CCND1, OLFM1, DCXR, NETO2, LMNB1, GINS2, CFH,
RFC2, AKR1C2, TUBB4B, BUB1, SLC35B1, ME1, SNRNP25, NR2F2, TFF3, VRK1, PRSS23, LSM4, DPYSL2, RBBP4, CENPU, SIVA1, CSE1L, TUBB, LAGE3, TIPIN, GSTP1, LPAR1, CENPA, CYP1B1, MRPL23,
PHB1, GRIA2, HPGD, CDC6, LAPTM4B, PLK1, SNRPD1, IMPA2, ZWINT, AKR1C3, ESR1, TSPAN8, BIRC5

Set: BRD-U25771771_-666_MCF7_24.0_h_10.0_um
